CPC012 MCF7 6H-BRD-A15010982-10.0
Homo sapiens, Enrichr library LINCS L1000 Chem Pert

Set type: genes differentially expressed after treatment with a drug or compound
Resource: https://clue.io/

Up-regulated or higher (76):
- CDC40 (cell division cycle 40)
- AMACR (alpha-methylacyl-CoA racemase)
- AKR1B1 (aldo-keto reductase family 1 member B)
- CTNNAL1 (catenin alpha like 1)
- CA4 (carbonic anhydrase 4)
- CDC42EP4 (CDC42 effector protein 4)
- ACTB (actin beta)
- AURKA (aurora kinase A)
- ASIC2 (acid sensing ion channel subunit 2)
- APEH (acylaminoacyl-peptide hydrolase)
- TDRD3 (tudor domain containing 3)
- CARMIL1 (capping protein regulator and myosin 1 linker 1)
- RAC2 (Rac family small GTPase 2)
- EN1 (engrailed homeobox 1)
- COL4A3 (collagen type IV alpha 3 chain)
- CCR9 (C-C motif chemokine receptor 9)
- CEP72 (centrosomal protein 72)
- GATA1 (GATA binding protein 1)
- CTBP2 (C-terminal binding protein 2)
- FAIM (Fas apoptotic inhibitory molecule)
- ATP2C1 (ATPase secretory pathway Ca2+ transporting 1)
- AKIRIN2-AS1
- TBC1D1 (TBC1 domain family member 1)
- BHLHE40 (basic helix-loop-helix family member e40)
- FAM149B1 (family with sequence similarity 149 member B1)
- CNPY2 (canopy FGF signaling regulator 2)
- CCL5 (C-C motif chemokine ligand 5)
- ACSBG1 (acyl-CoA synthetase bubblegum family member 1)
- FAM153A (family with sequence similarity 153 member A)
- ARHGAP35 (Rho GTPase activating protein 35)
- COMMD8 (COMM domain containing 8)
- FERMT2 (FERM domain containing kindlin 2)
- HNRNPAB (heterogeneous nuclear ribonucleoprotein A/B)
- BLVRB (biliverdin reductase B)
- REEP5 (receptor accessory protein 5)
- ATXN2L (ataxin 2 like)
- IQGAP1 (IQ motif containing GTPase activating protein 1)
- SH3BP5 (SH3 domain binding protein 5)
- STIP1 (stress induced phosphoprotein 1)
- CENPS (centromere protein S)
- ATP2B1 (ATPase plasma membrane Ca2+ transporting 1)
- SMNDC1 (survival motor neuron domain containing 1)
- C1orf35 (chromosome 1 open reading frame 35)
- FZD3 (frizzled class receptor 3)
- DKK3 (dickkopf Wnt signaling pathway inhibitor 3)
- ARPC2 (actin related protein 2/3 complex subunit 2)
- ATXN10 (ataxin 10)
- DYRK1B (dual specificity tyrosine phosphorylation regulated kinase 1B)
- TP53 (tumor protein p53)
- GPR137 (G protein-coupled receptor 137)
- AQP7 (aquaporin 7)
- AKR1A1 (aldo-keto reductase family 1 member A1)
- ATP2A3 (ATPase sarcoplasmic/endoplasmic reticulum Ca2+ transporting 3)
- CEP76 (centrosomal protein 76)
- NABP1 (nucleic acid binding protein 1)
- FOXN3 (forkhead box N3)
- TCERG1 (transcription elongation regulator 1)
- HEMK1 (HemK methyltransferase 1, mitochondrial release factors N(5)-glutamine)
- EHMT1 (euchromatic histone lysine methyltransferase 1)
- PLCE1 (phospholipase C epsilon 1)
- HDAC6 (histone deacetylase 6)
- CHD1L (chromodomain helicase DNA binding protein 1 like)
- HAVCR1 (hepatitis A virus cellular receptor 1)
- CASP10 (caspase 10)
- LAP3 (leucine aminopeptidase 3)
- DTNA (dystrobrevin alpha)
- ABCA5 (ATP binding cassette subfamily A member 5)
- GPR22 (G protein-coupled receptor 22)
- HCG4B (HLA complex group 4B)
- UTP14A (UTP14A small subunit processome component)
- KCND3 (potassium voltage-gated channel subfamily D member 3)
- ABCA6 (ATP binding cassette subfamily A member 6)
- ASMT (acetylserotonin O-methyltransferase)
- OLFML2B (olfactomedin like 2B)
- ARHGAP33 (Rho GTPase activating protein 33)
- NALF1 (NALCN channel auxiliary factor 1)

Down-regulated or lower (9):
- C6orf62 (chromosome 6 open reading frame 62)
- DDB2 (damage specific DNA binding protein 2)
- DDX27 (DEAD-box helicase 27)
- DSC2 (desmocollin 2)
- FAM163A (family with sequence similarity 163 member A)
- NTRK2 (neurotrophic receptor tyrosine kinase 2)
- PRPH (peripherin)
- ZNF821 (zinc finger protein 821)
- ZNF83 (zinc finger protein 83)
